Organism: Homo sapiens
Source: Enrichr library RNAseq Automatic GEO Signatures Human
Set type: genes differentially expressed between conditions of a GEO RNA-seq study

Up-regulated or higher (250):
SPTB, SGSM3, TSKS, TMEM63B, OPN3, AKR1B1, RIPOR3, TRMT9B, PLPP2, RAB11FIP1, TMEM129, DES, CAMK1, PYCR2, TXNRD3, UCK2, CARD9, PDE2A, TBX15, BPNT1, TSPAN14, GDF2, THOC6, NDUFB4, RP11-618P17.4,
MTHFD1, AGAP7P, OSGIN1, TRMT2A, ITGA5, TAGLN2, ZNF706, ADORA2B, PCTP, RHOB, RAP2B, CFAP95, GDF1, SNAP47, PPARD, SRXN1, SLC41A1, SP5, SAMD5, TMEM79, CTBP1, CMAS, CTC-435M10.3, SNCG, PTPN7,
SEL1L3, TXNIP, MOCOS, LIN28A, ADD2, MEF2D, TATDN3, DAB2, SNUPN, CR2, SCCPDH, DUSP13B, JUN, CD83, UTRN, KSR1, DHX35, UQCR11, EML2, ZNF687, F11R, TMEM98, HYAL1, KCNK1, CA2,
DCAF8, LSS, SDHAF4, EEF1A2, RAF1, CCM2, SLC37A4, PPP1R14BP3, IL10RA, S100A16, PFDN2, SELENBP1, MLXIP, SMIM14, PIP5K1A, NAP1L5, CASK, CHKB, TNFRSF21, PGK1, PLAGL1, ZNF821, LETM1, IL17RE, CDKN2C,
FAM47E-STBD1, RP11-544M22.13, DOCK10, AIFM2, ALDH1L1, NDUFS2, FAM131A, CCND3, SLC45A3, PI4KB, LIPT2, ARPC1B, SELENOW, TRIB1, C1orf198, CTDSPL, THBD, PIM1, LRRTM1, ESRRB, PRSS8, DSG3, MEX3B, SLC25A1, DEDD,
SOCS1, RFLNB, DIRAS1, HAND2, UBASH3A, MYBPHL, CA9, TMT1A, AKR1C3, DDB2, TMEM245, UQCRQ, SLC6A6, ACSBG1, UROS, HBE1, SLC67A1, GPI, SALL1, KLHL7, SULT1A1, TRPM4, POLR3K, LDHD, RTEL1-TNFRSF6B,
CDCA7L, NFE2, USP21, ELFN1, H1-4, HEBP1, HSPB1, TUBB2B, RNASE10, SALL2, FGFR3, HDAC9, H1-10, APOBEC3G, TMEM139, ADAM22, CNTNAP3B, GABRG1, SPAG4, NF2, RP5-1021I20.4, LIMK1, NINJ1, CCDC28B, MAPKBP1,
PCDH7, DGUOK, ALG12, REEP6, PFKFB4, MIF, PIM2, KCNE3, CFAP20DC, UNG, SLC16A9, PLIN5, PON2, GSR, COX6A1, USP22, JTB, ZHX3, AIRIM, LDHAP7, MSRB2, TFR2, METTL25B, SLC6A8, CORO7-PAM16,
MAG, NUTM2A, YWHAH, TOR3A, G6PD, CIB1, ST3GAL4, TSPAN6, CELSR3, APOBEC3B, UBAC1, OCRL, FADS2, CMC2, COX18, ANK1, ABCB6, CORO2A, RAB30, MAGI3, URGCP, GUK1, NCK2, NME4, SIAH2,
PMF1, CISH, ZNF618, MPC2, KRT12, SSX2, CHRD, CLTCL1, SLC2A4RG, PRCC, LDHA, GSN, COPS7A, FDPS, FERMT3, ERMAP, GAMT, HSD17B7, GFOD1, STK11, AC007389.1, DBI, RP11-574F21.3, SERPINB6, GAGE13

Down-regulated or lower (250):
ABLIM3 ABR ACE ACP5 ACSM3 ACTA2 ACVRL1 ADCY6 ADGRA2 ADGRL3 ADRA2C AK9 AL022067.1 ALAS2 ALPK1 ANKRD33 ANKRD63 ANPEP AP003419.11 APOE APOL2 ARHGDIB ARHGEF16 ARK2C ASAP3
ATP6AP1 AVEN BEND7 BEX2 BEX5 C11orf96 C3orf80 CACNA1H CALCOCO1 CASZ1 CCDC184 CCDC88B CCRL2 CD53 CDH24 CEBPA CECR2 CERCAM CHMP1B2P CHRM4 CLEC11A CLU CMPK2 CNPY3 COL1A1
COL1A2 COL6A2 COL6A3 COXFA4L2 CPS1 CREB5 CSTA CTCFL CTSA CYFIP2 CYSLTR1 DAGLA DCAF4L2 DEPP1 DIRAS3 DLL4 DLX1 DLX2 DNAAF3 DZIP1L EEF1E1-BLOC1S5 ENC1 EPHB6 ESAM EVC
FAM107B FAM43A FCGBP FCGR1A FCGR1BP FERMT2 FEV FGFR1 FN1 FOSL2 FOXD2 FOXO6 GAL3ST1 GALNS GBGT1 GLUD2 GPR3 GPRC5C GRN HAPLN2 HCLS1 HEY2 HID1 HIP1 HIVEP3
HOXC12 HSPG2 IFI6 IGFBP4 IGSF10 IL17D IL2RB ITGA3 ITIH5 ITPR2 KCNC3 KCNG1 KCNJ11 KCTD12 KIAA0040 KIF5A KLF5 KLHDC7B KLHL29 KLHL6 KRABD1 L1CAM LA16C-306E5.2 LDOC1 LHX1
LHX3 LILRA2 LINC02693 LRRC32 LTBP2 LTBP3 MAGEA1 MARCKS MCEMP1 MS4A4A MUC4 MYO5B MYRF NAB2 NABP2 NAV1 NAV2 NBPF4 NDN NEFH NKD2 NNMT NOSTRIN NPIPA3 NRARP
NRGN NTRK1 NUAK2 NUPR1 NXPH3 NXPH4 OAF OAS3 PAGE4 PALM PAX6 PCDH10 PGLYRP4 PITPNC1 PPFIBP2 PPP1R16B PPT2 PRKAG2 PRPH PRSS2 PRSS21 PRTG PSMB9 PTGER1 PTPRC
PYGB RASGRP3 RBCK1 RELB RIMBP3C RNASE1 RNF144A RP11-299H22.3 RP11-402P6.15 RP11-822E23.6 RPP25 RPS6KA2 RTN4 SAMSN1 SDC2 SERPINC1 SIGLEC8 SIPA1L2 SLC12A7 SLC22A15 SLC25A4 SLC31A1 SLC6A19 SLC7A3 SLCO3A1
SMG1P4 SNCA SNRPN SP110 SP6 SP9 SPR SPRR2D SPTBN4 SPX ST6GAL1 SYK SYNJ2BP TAP1 TCEAL4 TCF7 TFPI THBS1 THSD1 TLCD5 TM6SF1 TMC7 TMEM125 TMEM150A TMEM179
TP53I11 TP53I3 TPP1 TRBC2 TRIM25 TRIM6-TRIM34 TRPV6 TUBA8 UBE2L6 UNC5B VCX VCX3A VCX3B VIM VSIR VSTM4 XXBAC-BPG246D15.9 ZNF229 ZNF329 ZNF43 ZNF512 ZNF528 ZNF708 ZNF71 ZNF850

Gene list: Boris Ctcfl K562 Line GSE99825 1
Study: GSE99825
